Gene set: BRD-K47467075
Species: Homo sapiens
Database: Harmonizome dataset LINCS L1000 CMAP Chemical Perturbation Consensus Signatures
Set type: small molecule perturbation
Association: gene-small molecule associations by differential expression of gene following small molecule perturbation
Measurement: gene expression by L1000 assay

Increased expression (179):
ZNF536, JUN, SMIM8, KIF3A, CCL2, ADGRL2, CARTPT, BARD1, NDNF, HELZ, TUBGCP4, NTM, ABHD17B, OSGEPL1, RB1, SNAPC3, NDUFA8, NUBPL, IFT81, FLRT3, LGALS3BP, DLAT, BUB1, PRR5L, PLEK,
ZWILCH, KIF5B, ZNF224, CH25H, SOS1, MCAM, MSH2, OR1D2, TMEM212, ERC1, CKS2, ADAMTSL3, CCNG1, SEMA6A, PTPRN2, CARD8, CDC42EP4, ABCB1, ARMC1, MMP12, EHD3, KHDRBS3, ABHD18, KCNMB4, PCLAF,
RCBTB1, GOLIM4, ACYP1, DYNC1LI2, MINDY2, C21orf91, RIN2, MRPL39, ZNF124, WNT2B, NNT, LDHC, GAB1, B3GNT2, PTGER4, SRI, LMO2, PTCH1, SYT11, STRN3, MED13, C8orf44, RPL38, HLA-DRB1, LRRC37A3,
BBX, ZNF277, FZD1, NR1D2, OAS1, ARMC8, RBMS1, PEX3, PIBF1, LRRK1, MAN1A1, AFF2, ADAM10, SKP2, FTO, ATP5PD, MTF2, DYNC1I2, TIAM2, FAM13B, SOSTDC1, GUSBP3, MEGF8, RBM12B, MID1,
PLSCR4, STOM, SLCO1A2, ADCYAP1R1, TYMS, GLE1, VWA8, TEK, CRHBP, METTL2B, RNLS, PTER, SPTBN1, OAS3, GATC, POLH, SCAF11, NR3C2, TBCE, NUP98, TMEM260, UBE2D2, ATXN7, IFIT1, JPT1,
TOX, GNL3L, CEP43, ME2, LILRB4, SATB2, GDE1, LARGE1, MUC2, ZNF551, FKTN, CACNA1D, PROCR, CCL8, TDRD7, SIK2, FGF9, DIXDC1, BICD2, ACAT1, SLF2, LIMD1, UGP2, UQCC1, ATR,
SAXO6, ADGRL3, DNAJC16, CSTF3, DSC2, LRCH1, RC3H2, HSPA12A, LCP2, FOS, NPR3, SLC26A2, SREK1IP1, PDE4B, AMOT, SLAMF8, PDCD5, GINS4, SPATA7, NAA15, PTGER2, RAD52, CARMIL1, TMEM47, SPIN1,
TBC1D9B, METTL8, EPB41L3, AGAP1

Decreased expression (215):
DDIT4, LGALS8, SLC11A2, DXO, AARS1, SHMT2, TCIRG1, ASB1, GTPBP2, SLC7A5, GARS1, CBS, VEGFA, RAMP2, PHGDH, EML3, SLC6A9, AP5Z1, TMEM214, PCK2, HDGF, MRPS10, LCN2, YARS1, ATXN10,
ZNF408, TAPBP, TJAP1, GNPDA1, TOM1, CRELD2, MEPE, GTPBP1, SLC3A2, YIPF2, ASGR2, NPRL3, AUP1, SH3TC1, CFP, CHKB, NAXD, COL2A1, DENND4B, IGHMBP2, CD4, MARS1, PTPRF, CUL7, LARP6,
NUPR1, EPX, VPS39, TDRKH, TMEM39A, SPCS3, CAMTA2, LMF2, SREBF2, VOPP1, YIPF3, DMP1, ITGA10, ZNF282, PTK7, RRBP1, CARS1, INHBE, SLC1A5, NUP50, TLX3, ARMCX6, DERL2, XBP1, TRIM46,
CA5BP1, IGFBP1, CACNA1H, EXOC3, ZFP69B, HAX1, ZDHHC4, SLC11A1, SLC7A11, SLC29A1, CHRD, TNFRSF4, PYCR1, KCNH1, TSSK1B, TMEM208, SDF2L1, PAN2, VGLL1, RPL10L, KDM4A, BANP, PRAF2, AMBN, ADD2,
CDON, COL5A3, EIF3L, THBS3, TOP3B, CELSR3, KLF11, SERP1, COASY, HSF4, KCNE1, CENPT, REPIN1, NMU, MZF1, GNMT, COL13A1, MEA1, SARS1, CEMIP, MNT, MINK1, CNPY3, CLK3, CYP7A1,
CLN3, CHAC1, RUSF1, OMP, ASNS, FECH, SHOX, CKAP4, CUX2, PCIF1, POLR1C, DNM1, BPI, DOK2, RXRB, DPEP2, TNFRSF25, COL18A1, HSPA5, S100A12, SERPINH1, RNF41, CLC, TP53AIP1, IRGC,
YJU2B, GCNT2, RTL8A, MTHFR, SPMAP2, PLOD2, YKT6, KCTD15, PCGF1, RHBDD3, DTX3, LCAT, EIF2AK2, SEC61A1, DTNB, ATF4, DNMBP, PRPF3, DNAJC8, WDR45, C1orf159, CLDN14, TRIB3, TATDN2, ERO1B,
ZXDC, ADGRB2, CPNE7, TUBGCP2, ELN, TREML2, INTS1, ALG12, PIM1, FBXO7, OS9, PRRX2, ADAMTS2, PRDM13, RING1, NUAK1, EWSR1, PES1, UAP1, AQP9, KDELR2, FKBP10, NADK, COL6A2, NAPA,
AMBP, ZNF442, ICA1, POLDIP3, MTSS1, GMPPA, TIMM22, PKD1, HGFAC, BRD9, SLC30A4, ATP6V1F, TPRA1, DCAF8, SEC14L1P1
